Silenced gene: BCAT1
Species: Homo sapiens
Database: CM4AI KOLF21J CRISPRi Gene Perturbation Atlas, Harmonizome

Up-regulated genes (178):
ACKR2, ACSM5, ACTN4, ADGB, ADGRF1, ADGRL4, AGXT2, ARID4B, ASB9, ATP10D, ATP8A2, BHLHE40, BOLA1, BPIFC, BRINP3, BTC, C11orf16, C1orf202, C8orf90, CACNA1S, CAMK1, CBLN3, CCDC83, CCN5, CD180,
CD1C, CD8B, CDKN2A, CFAP45, CHRDL2, CLDN16, CLDN9, COP1, CORO6, CRHR1, CRHR2, CRYBA1, CSAG1, CTBP2, CTXN2, CYTH4, DCST1, DHRS7, DIO1, DOLK, DRD2, EPCIP, EPM2AIP1, ESR2, FAAP24,
FABP1, FABP2, FAM167B, FBXL8, FBXO47, FCGR2A, FOXG1, FOXI2, FRY, FYB1, GABRD, GABRG3, GALNT15, GCNT3, GJA3, GPI, GPX6, GRXCR2, HAO2, HAT1, HDC, HGFAC, HORMAD1, HROB, HSPA8,
IL31RA, INCA1, IPO8, IRF4, ITGA8, JPH2, KCNF1, KCNJ10, KCNK3, KCNV1, KIN, KLF2, KMO, KRTAP5-2, KY, LIPH, LONRF3, LRRC2, LRRC24, LRRC36, LRRC74A, MAP3K1, MSI1, MYH3, NFE2,
NIBAN3, NLRC4, NSG2, NUGGC, OAS2, OOSP3, OR1C1, OR1D2, OR2A7, OR2B6, OR3A1, OR56A4, OSGIN1, PATE2, PCDHB9, PDCD1, PDCD1LG2, PDZD9, PEAR1, PGBD5, PLCXD3, POTEI, POU4F1, PRG3, PRR15,
PSMC5, PSORS1C1, RASGRF1, RASL10A, RCVRN, RGS8, RHCG, RIPK3, RNF217, RTN4RL1, SEMA3F, SGCG, SLC17A9, SLC22A7, SLC2A5, SLC46A3, SLITRK6, SMC5, SMIM45, SNX19, SOAT2, SORBS1, SOX1, SPATA22, SPOCK2,
SPRN, SYCP2, SYPL1, TBX1, TEKT2, TMEM132C, TMEM229B, TMEM71, TMIGD3, TMPRSS13, TNFSF18, TNNI1, TPPP2, TPSB2, TPTE, TRPM1, TSPAN19, TUBAL3, TXNDC8, UMOD, VPREB3, WNT4, WNT9B, YIPF7, ZC2HC1B,
ZNF541, ZNF683, ZNF703
